Genes Down-Regulated In Expression In PC12 Cells With nonSUMOylatable AR112Q (KRKR) Upon Ligand Stimulation GSE50383
Homo sapiens, Enrichr library HDSigDB Human 2021

Study: GSE50383
Set type: gene signatures collected for Huntington's disease research
Resource: https://www.hdinhd.org/

Genes (111):
- ATP1A3 (ATPase Na+/K+ transporting subunit alpha 3)
- BOK (BCL2 family apoptosis regulator BOK)
- ZFPM1 (zinc finger protein, FOG family member 1)
- FBLN1 (fibulin 1)
- SPSB4 (splA/ryanodine receptor domain and SOCS box containing 4)
- GINS1 (GINS complex subunit 1)
- HAND2 (heart and neural crest derivatives expressed 2)
- PPFIA2 (PPFI scaffold protein A2)
- GUCY1A1 (guanylate cyclase 1 soluble subunit alpha 1)
- EML6 (EMAP like 6)
- CD160 (CD160 molecule)
- NRG2 (neuregulin 2)
- MYT1 (myelin transcription factor 1)
- PLP2 (proteolipid protein 2)
- MYBL2 (MYB proto-oncogene like 2)
- AZIN2 (antizyme inhibitor 2)
- SRGAP3 (SLIT-ROBO Rho GTPase activating protein 3)
- PRUNE2 (prune homolog 2 with BCH domain)
- CBLN1 (cerebellin 1 precursor)
- DLX3 (distal-less homeobox 3)
- ENTPD3 (ectonucleoside triphosphate diphosphohydrolase 3)
- BAHD1 (bromo adjacent homology domain containing 1)
- EFNB3 (ephrin B3)
- CELF3 (CUGBP Elav-like family member 3)
- CHRFAM7A (CHRNA7 (exons 5-10) and FAM7A (exons A-E) fusion)
- PLEK2 (pleckstrin 2)
- SIRPG (signal regulatory protein gamma)
- RHOB (ras homolog family member B)
- MEGF11 (multiple EGF like domains 11)
- POLE (DNA polymerase epsilon, catalytic subunit)
- NAV2 (neuron navigator 2)
- CLMN (calmin)
- SEZ6L (seizure related 6 homolog like)
- SCUBE1 (signal peptide, CUB domain and EGF like domain containing 1)
- LMO1 (LIM domain only 1)
- DGKH (diacylglycerol kinase eta)
- DLGAP3 (DLG associated protein 3)
- NKD1 (NKD inhibitor of Wnt signaling pathway 1)
- SLC18A1 (solute carrier family 18 member A1)
- SLC29A4 (solute carrier family 29 member 4)
- CDON (cell adhesion associated, oncogene regulated)
- ZSWIM5 (zinc finger SWIM-type containing 5)
- CPEB1 (cytoplasmic polyadenylation element binding protein 1)
- SLC18A3 (solute carrier family 18 member A3)
- AGL (amylo-alpha-1,6-glucosidase and 4-alpha-glucanotransferase)
- HCN4 (hyperpolarization activated cyclic nucleotide gated potassium channel 4)
- ADPRS (ADP-ribosylserine hydrolase)
- PHOX2A (paired like homeobox 2A)
- POLQ (DNA polymerase theta)
- KCNQ3 (potassium voltage-gated channel subfamily Q member 3)
- ATP2B4 (ATPase plasma membrane Ca2+ transporting 4)
- RHOBTB3 (Rho related BTB domain containing 3)
- SIRPB1 (signal regulatory protein beta 1)
- CADM1 (cell adhesion molecule 1)
- HRH3 (histamine receptor H3)
- ADAMTS9 (ADAM metallopeptidase with thrombospondin type 1 motif 9)
- MEIS1 (Meis homeobox 1)
- KIF26A (kinesin family member 26A)
- FAM78A (family with sequence similarity 78 member A)
- BRINP2 (BMP/retinoic acid inducible neural specific 2)
- LIX1 (limb and CNS expressed 1)
- UNC5C (unc-5 netrin receptor C)
- TMEM147 (transmembrane protein 147)
- E2F8 (E2F transcription factor 8)
- ABCG4 (ATP binding cassette subfamily G member 4)
- KRT76 (keratin 76)
- TBC1D16 (TBC1 domain family member 16)
- SYN2 (synapsin II)
- SLC7A6 (solute carrier family 7 member 6)
- SIRPA (signal regulatory protein alpha)
- CDH22 (cadherin 22)
- GCGR (glucagon receptor)
- HEY1 (hes related family bHLH transcription factor with YRPW motif 1)
- RNF217 (ring finger protein 217)
- CHRNA7 (cholinergic receptor nicotinic alpha 7 subunit)
- KCNN3 (potassium calcium-activated channel subfamily N member 3)
- MYCN (MYCN proto-oncogene, bHLH transcription factor)
- L1CAM (L1 cell adhesion molecule)
- SYT1 (synaptotagmin 1)
- LARGE1 (LARGE xylosyl- and glucuronyltransferase 1)
- ZNRF3 (zinc and ring finger 3)
- RNF222 (ring finger protein 222)
- CYTH3 (cytohesin 3)
- CD24 (CD24 molecule)
- TPBGL (trophoblast glycoprotein like)
- LGR5 (leucine rich repeat containing G protein-coupled receptor 5)
- RNF130 (ring finger protein 130)
- RGS4 (regulator of G protein signaling 4)
- CADPS (calcium dependent secretion activator)
- KLF10 (KLF transcription factor 10)
- NPY1R (neuropeptide Y receptor Y1)
- TUB (TUB bipartite transcription factor)
- PRSS53 (serine protease 53)
- SYT17 (synaptotagmin 17)
- CSDC2 (cold shock domain containing C2)
- MAB21L1 (mab-21 like 1)
- FANCI (FA complementation group I)
- PDE10A (phosphodiesterase 10A)
- SEZ6 (seizure related 6 homolog)
- STK32A (serine/threonine kinase 32A)
- EPHA8 (EPH receptor A8)
- ANO6 (anoctamin 6)
- KCNMA1 (potassium calcium-activated channel subfamily M alpha 1)
- PRPH (peripherin)
- FZD4 (frizzled class receptor 4)
- KIF26B (kinesin family member 26B)
- SCN3B (sodium voltage-gated channel beta subunit 3)
- KCTD6 (potassium channel tetramerization domain containing 6)
- SLC31A1 (solute carrier family 31 member 1)
- ATP7A (ATPase copper transporting alpha)
- MIR218-2 (microRNA 218-2)
